Gene list: CFH
Species: Homo sapiens
Database: Harmonizome dataset LINCS L1000 CMAP CRISPR Knockout Consensus Signatures
Description: complement factor H. This gene is a member of the Regulator of Complement Activation (RCA) gene cluster and encodes a protein with twenty short consensus repeat (SCR) domains. This protein is secreted into the bloodstream and has an essential role in the regulation of complement activation, restricting this innate defense mechanism to microbial infections. Mutations in this gene have been associated with hemolytic-uremic syndrome (HUS) and chronic hypocomplementemic nephropathy. Alternate transcriptional splice variants, encoding different isoforms, have been characterized. [provided by RefSeq, Oct 2011] (NCBI Entrez Gene Database, 3075)
Link: https://ncbi.nlm.nih.gov/gene/3075
Set type: gene perturbation
Association: gene-gene associations by differential expression of gene A following perturbation of gene B
Measurement: gene expression by L1000 assay

Increased expression (250):
SSBP2, MAP7, FBXO11, RPS4Y1, CXCL12, GATM, NFATC3, LOXL1, LEPR, GPM6A, IMPA2, CPVL, GAS1, TNNT1, ARHGAP29, COL4A3, CDC20, KDM5D, EIF1AY, PCP4, FKBP1B, DLK1, DEPTOR, SPINK2, SLC3A1,
SCG5, TMSB15A, AMD1, RNASE2, DACH1, CDC42EP3, TMEM38B, PDGFC, SLC4A4, SORL1, POLE2, PROM1, FBP1, HOPX, ENPP4, KCNE4, KIF20A, TMT1A, PPA2, AKR7A2, ZNF329, POLR2L, REEP1, CLU, IGFBP5,
DDX3Y, ZBTB18, DCXR, NR2F1, ARID4A, GPSM2, HADHA, PRUNE2, SAMSN1, PRKAR2B, PITX3, SOBP, PDZK1, ENC1, NOVA1, ADO, MFHAS1, PAN2, SLC2A10, RUFY3, PRKD3, THY1, PEG3, ATF1, FRY,
GINS1, ZNF468, NFASC, CNR1, MYCN, NDP, RLIG1, DHRS2, EXPH5, CDKN3, NLGN4X, GAMT, GSTM3, FGFR3, MPO, CLC, PRKACB, NR1D2, KCTD12, EIF4E, HMGB3, TEX30, PLSCR4, NRGN, TSPAN5,
MYOT, RPRD1A, ERG, IMPACT, PRDX2, SAP30, NANOG, LAMP5, PDGFRA, ASRGL1, CAPZA2, CD302, SELENOP, KLHL23, CEBPA, CCNA2, TYMS, PPP1R3C, FBXO5, VPS13A, PBX1, FAM216A, CTSK, IQGAP2, PDP1,
EREG, WT1, POGLUT2, TSPYL5, HELLS, HMGB2, IRX5, PPP2R2B, STXBP2, B3GALNT1, TXNIP, FABP1, CCNB2, TRMT112, MTCH2, SYNDIG1, BRCA1, DPY19L2P2, TSPAN12, PLAT, UNG, SPARC, BIRC5, RPA3, SEH1L,
KRT19, CDK1, LBR, SPIN1, APLP2, USP1, SMYD3, SERPINE2, DPYSL2, CUTC, DLGAP5, GAP43, NEIL3, ARL6IP1, DHFR, SLN, ACAT1, CILP, PDLIM5, CRYZ, ZNF22, AHR, ELOVL6, LSM4, NDUFA3,
FABP7, RHOBTB3, PCLAF, CDC7, THOC7, SPTSSA, B3GNT1, ADIRF, SCGB1D2, ZNF83, TSPAN13, CAND2, NCOA3, AMACR, STMN1, OLFM4, COLEC12, MB, SLC15A2, MGP, SOCS5, SETMAR, DBF4, SUB1, ZNF124,
DPYD, SFRP4, RNF167, FST, BEX1, PSIP1, CASP2, NUDT21, SCAF4, LGR4, MACROH2A1, NEK2, ANP32E, RNASE1, TRMT5, ISOC1, ARHGDIB, ADGRL3, U2AF1, BZW1, WASF1, PCSK1, MAD2L1, MAF, KANK2,
SCAMP1, TFF3, CBR4, SGCG, SKP1, LCP1, AURKA, LYZ, HMGN1, FJX1, COLEC11, VCAN, PLAAT1, UBE2W, ASF1A, BGN, MPPED2, NUCKS1, MYL1, RAD23B, AIMP1, ALDH6A1, PKIA, NEBL, PCK1

Decreased expression (250):
ISG15, MX1, KRT17, IFI27, ISG20, COG7, KRT14, S100A7, IFIT3, CDKN1A, TNFSF10, PI3, CXCL8, IFIT1, ATF3, CXCL13, HERC6, KRT5, IFI44L, LGALS3BP, GPRC5A, C3, AIM2, TGFBI, RELB,
HMOX1, SLPI, OAS3, OAS1, JUNB, IL7R, TRIM29, SFN, PARP12, USP18, CHAC1, SPRR2B, HSPA1A, SAT1, AKR1B10, XIC, LAMB3, TNIP1, LCN2, PRAME, CD55, CXCL10, DNAJB2, CXCL1, KRT6A,
TAP1, SPRR1A, FN1, CNPY3, KRT16, AKR1C2, ADM, IFI44, KYNU, RSAD2, RTP4, DEFB4A, IL32, MVP, STAT1, HSPA2, TGM2, LTB, S100A2, LAMC2, HSPA6, OASL, STEAP1, SPRR3, SLC7A11,
OAS2, CXCL2, ABHD4, S100A9, KRT13, RIGI, XAF1, CXCL5, GBP2, KLK10, PDZK1IP1, JAG1, GZMA, STAT3, LBH, EPHA2, UBE2L6, HLA-F, KRT15, IFIH1, AKR1C1, IKBKE, HLA-B, A2M, IL6,
C1S, TGFA, CD8A, NELL2, EMP1, BIRC3, MX2, CCL20, GCNT3, PSMB8, AQP3, SHTN1, ZC3H12A, TNFAIP3, IRF9, IFI6, SPRR1B, GBP1, BTG3, INHBB, SERPINB3, SAMD9, PLEK2, ANXA1, SP110,
TXLNA, PLXNA1, PERP, POLDIP2, MYO1B, FGA, CLEC2B, P4HA2, FOSB, KRT6B, FABP5, MT1X, CFB, ENTPD1, PGGHG, SERPINF1, SSX1, CD2, IRS2, LAMP3, CD320, ASNS, BAG3, GAB2, NR4A1,
TYMP, GLA, CALML3, PRF1, HOMER2, AKAP12, LITAF, IL1RN, SERPINB4, ATP6V1D, WSB2, SERPINB1, HSPB1, TMEM140, SPON2, WARS1, GNG11, TRAF3IP2, ROBO1, MAP4K4, APOL1, CD74, IGSF1, CAV2, SQSTM1,
BPIFA1, WFDC2, CSTA, LTBR, MOCOS, LRP4, RABEP2, ABCC1, IL1R2, MAGEA3, IFI35, PLVAP, IFI16, MAFF, IRF7, LY6D, JUP, IGF2R, PPL, PIK3CD, SYNE3, COL7A1, NFE2L3, SOCS1, LIF,
NR0B1, CAV1, ALDH7A1, LCK, IFIT2, NFKBIA, PTK2, IL2RB, MICA, SP100, RHCG, PGD, MT2A, TIPARP, CEMIP, PHF11, GZMK, STAT6, SPINK5, GRK5, IVL, JAK1, HSPB8, CD3D, AVPI1,
PSMF1, LPAR6, EGR1, CARMIL1, TNFRSF10B, UBB, SOD2, H2BC12, XCL1, SASH1, RHOF, CIDEC, TRIM22, PPP1R15A, SH3GLB1, SIK1, CEBPB, TM4SF1, SLC18A1, BTG1, MT1G, TMBIM1, RRAD, ZMAT3, PTGES
